Set: Study Cross-Talk Distant Tumors GSE56905 1
Species: Mus musculus
Database: Enrichr library RNAseq Automatic GEO Signatures Mouse
Study: GSE56905
Set type: genes differentially expressed between conditions of a GEO RNA-seq study

Up-regulated or higher (250):
Pot1a, Ckap5, Acot6, Plcb1, Csde1, Bmal1, Lonrf3, Cyp2c23, Fer, St3gal1, Gpkow, Esco1, Thoc3, Raet1d, Slc25a51, Tex30, Rbm3, Cdk5rap1, H2az1, Zfp934, Xlr, Scn8a, Cfap276, Dap3, Orc6,
Dipk2a, Tmem144, Dynlt3, Slc37a3, Arb2a, Cln5, Slc41a2, Hmga1, Zfp410, Ier3, Dek, Nup107, Mrs2, D030056L22Rik, Polh, Rnf128, Camk2n1, Tjp2, Oscp1, H60c, Vsig4, Rrn3, Cpsf2, Gm4735, Vma12,
Tspan3, Acp1, Vbp1, Nfe2l2, Syn1, Pcp4, Haus6, Rbbp9, Plk4, Glt8d2, Aqp2, Efcab7, Mtmr2, Col11a1, Med6, Errfi1, Cxcl1, Slc31a1, 2610021A01Rik, 4933406P04Rik, Vps37b, Gm9645, Itgb3bp, Ajm1, Add2,
Cd9, Haus2, Mmadhc, Pip4p2, Papss1, Septin2, Mnd1, Mipol1, Tfrc, Tlr4, Cenpn, Kpna1, Atp2c1, Nudt3, Nap1l4, Mrpl50, Tmem9, Hspa13, Prelid3b, Nphp1, Asb16, Slc44a1, Crk, Memo1, Syce2,
Eri1, Sez6l2, Scamp1, Tmed7, Lamb3, Cdk1, Cenpl, Slc19a2, Ifrd1, Rab42, Agpat5, Arg2, Cbx3, Cdv3, Ncapg, Tra2b, Hmgb2, Wdr45b, Pbk, Mpzl3, Gm12922, Ilf2, Hs2st1, Cdc45, Rab31,
Slc71a2, Zfp367, Bkgd, Snrpd3, Rfc5, Cenpq, Strn3, Lbr, Atp6v0e2, Tiparp, Uchl5, Gng7, Cenpp, Foxred2, Vps26b, Micu1, Oxnad1, Afg3l2, Gm6283, Tpx2, Slpi, Bivm, B3gnt2, Sumo3, Fancb,
Zbtb16, Dcaf13, Tmx1, Dera, Aaas, Cmss1, Wdr76, Dynlt1a, Slc39a11, Gm14388, Itpa, Kif2c, Sclt1, Prelid2, Tomm40l, Nudcd2, Pole2, Gins1, Cul4b, Ap3s1, Rhobtb2, Srsf10, Gdf11, Slc72a1, Cdca3,
Maff, Gins2, Lrrc40, Cebpzos, Fxr1, Snapc1, Syne4, Smyd3, Ptma, BC055324, Cstf2, Gm773, Rad18, Fut8, Net1, Atl2, Unc119b, Osgin1, Ube2e3, Tra2a, Papln, Leo1, Cops2, Psmc1, Vps26a,
Gmnn, Rad51b, H1f2, Phlda1, Rrm2, Chek2, Paqr4, Rad17, Oaz2, Lif, Aqp8, Ormdl1, Flvcr1, Gm14419, Ufsp2, Dhfr, Pigf, Cdc25c, Cnnm4, Ect2, Mcm8, Katnbl1, Gm6206, Cfh, Dclre1b,
Ldlrap1, Fcna, Ola1, Cep76, Gla, Rnf2, Ppp2r3c, Cdkal1, Bub1, Hat1, Blk, Polr3g, Mex3c, Arl6ip6, Apaf1, Mad2l1, Rfc4, Gm17084, Tcim, Tdg, Thap12, Asb1, Snx25, Sms-ps, Nsl1

Down-regulated or lower (250):
1700048O20Rik, 4930444P10Rik, 4930518I15Rik, 9930111J21Rik1, A330044P14RIK, Abr, Abtb3, Acaa1a, Als2cl, Ankrd13d, Apol6, Arhgap17, Arhgef1, Arhgef7, Arxes2, Asap3, Atg2a, Atp13a1, BC023105, BC037034, Bmp3, Cacna1i, Cacna2d4, Cacnb4, Calhm6,
Card14, Carmil2, Ccdc116, Ccl1, Cd27, Cd300ld5, Cd5, Cd6, Cfap100, Cidec, Clcf1, Cln3, Clnk, Col6a4, Cpa6, Cpe, Cpne7, Creld1, Ctsw, Cxcl11, Cxcl9, Cyb561d1, Cyp27a1, D430041D05Rik, Dalrd3,
Dclre1c, Ddhd1, Ddx17, Ddx5, Dgkk, Dhx57, Dlg3, Elapor2, Elmo2, Eomes, Ep400, Epha7, Eps15l1, Ercc2, Ercc6, Esyt1, Exph5, F830016B08Rik, Fam193b, Fam221b, Fam229b, Fbrs, Fchsd2, Fes, Fgf23,
Fhod1, Flt3l, Fnbp4, Foxj2, Foxr1, Frmd5, Gbp11, Gbp4, Gbp6, Gdf3, Gga3, Ggt5, Gimap3, Glcci1, Glis2, Gm12185, Gm15821, Gm17131, Gm17132, GM17555, GM21750, Gm37102, Gm42669, GM42688, Gm42718,
Gm42785, Gm42927, Gm43498, Gm43540, Gm44715, Gm4841, Gm5970, Gm6264, Gm8199, Gm8956, Gmip, Gnaz, Gprin1, Grem1, Gvin5, Gzma, Gzmc, H2-M2, H2-Q1, H2-Q5, H2-T3, Haao, Hlx, Hsd3b2, Idua,
Iffo1, Ifng, Ighm, Iigp1, Iigp1c, Ikbkb, Inf2, Iqsec2, Izumo1r, Kctd14, Klra3, Klrc2, Krt8-ps, Lax1, Leng8, Lifr, Lmo2, Sap25, Lrrc61, Lta, Ly6i, Malt1, Mapk8ip3, Mid1, Mrgprc2-ps,
Msh5, Mtfmt, Myo9b, Myof, Napsa, Ncr1, Nemp2, Nkg7, Nktr, Nlrc5, Notch4, Numbl, Orm3, Pacsin1, Parp4, Pcdhga9, Pcolce, Pepf, Pgap4, Pglyrp2, Pianp, Pkib, Pla2g2d, Plekhg2, Pnisr,
Ppid, Ppm1m, Prf1, Prickle1, Ptk2b, Rasgrp4, Rasl11b, Rpgrip1, Rpl39l, Rpp40, Rtn4r, Sdad1, Septin3, Serpina3g, Sfi1, Sidt1, Sik2, Slamf7, Slc25a22, Slc2a4rg-ps, Smarcd3, Snx22, Sorbs3, Sox9, Spaca6,
Sptan1, Srgap2, Srsf5, Stc2, Ston2, Stx16, Szt2, Tbx21, Tcea2, Tcstv6b, Tead3, Tenm1, Tet1, Tgtp1, Tgtp2, Tlr11, Tmem151b, Tmem221, Tmem80, Tmprss9, Tnfrsf14, Tnn, Tnni3, Tns3, Trbv13-2,
Trim26, Trim5, Tspyl2, Txk, Ubd, Uckl1, Vamp1, Vax2, Vcp-rs, Vps33b, Wdr5b, Xcl1, Yy2, Zcchc7, Zdhhc1, Zfc3h1, Zfp329, Zfp414, Zfp746, Zfp773, Zfp781a, Zfp831, Zfp993, Zmynd15, Znf41-ps
